# CPC011 VCAP 6H-mestanolone-10.0

Organism: Homo sapiens
Source: Enrichr library LINCS L1000 Chem Pert
Set type: genes differentially expressed after treatment with a drug or compound
Resource: https://clue.io/

Up-regulated or higher (72):
RASGRF1, ZSCAN2, CYLD, PRB1, OXCT1, PSMC6, MARS1, CREB3L1, DRAM1, GPD2, DDIT4, ZNF586, DPYD, NFIB, DNAJC4, CA12, DMP1, ATAD2, B9D2, NOL3, CCDC40, GABBR1, DIMT1, ASPN, ATP2C1,
HEXA, EDEM3, ATP2B1, DSG2, AMDHD2, ATG9A, DNAJC6, CUL5, FRZB, PIGF, DCPS, NRP1, CCDC33, AGK, ARID5B, CYTH1, CDC14A, ACSBG1, ICAM1, DYRK1B, RPL18, PPARG, FMO5, GSTZ1, RGS5,
TRAPPC6A, APBB2, BRD3OS, ARFIP1, LSM14A, ABI2, APOE, CAPN10, SORBS3, DCP1A, ARHGAP35, PTK2B, ARHGAP28, AP3S2, ATP11B, GPR161, ERG28, PRDX6, ATF7IP, RNF34, CAV1, DLEC1

Down-regulated or lower (36):
SMNDC1, GYS1, HSPA1A, G6PC2, PTPRK, HNRNPF, ZYX, ZSCAN12, PSMG1, ZNHIT3, ERVMER34-1, ZNHIT2, NUDT7, DDX17, PLEKHH3, HNF4A, KRT12, KANSL1L, ITIH3, SASH3, ZNHIT6, EPS8L2, CDKN2D, AKT1, AKR7A3,
CD47, CNOT4, GPER1, ZNF79, ANK2, GM2A, ZNF783, SPTAN1, CACNA1G, AVIL, CTNNA1
